ACO2
Homo sapiens, Harmonizome dataset LINCS L1000 CMAP CRISPR Knockout Consensus Signatures

aconitase 2, mitochondrial. The protein encoded by this gene belongs to the aconitase/IPM isomerase family. It is an enzyme that catalyzes the interconversion of citrate to isocitrate via cis-aconitate in the second step of the TCA cycle. This protein is encoded in the nucleus and functions in the mitochondrion. It was found to be one of the mitochondrial matrix proteins that are preferentially degraded by the serine protease 15(PRSS15), also known as Lon protease, after oxidative modification. [provided by RefSeq, Jul 2008] (NCBI Entrez Gene Database, 50)

Link: https://ncbi.nlm.nih.gov/gene/50
Set type: gene perturbation
Association: gene-gene associations by differential expression of gene A following perturbation of gene B
Measurement: gene expression by L1000 assay

Increased expression (248):
AOC1, PODXL, SERPINA1, MAP7, EPCAM, ABHD4, H2AC6, PITX1, AREG, ZNF185, TFF1, SNX11, PLAT, ERAP2, IFI27, NEBL, EIF5, AKR1C3, COG7, CLDN7, BAX, H2BC5, CXCR4, THBS1, CTSZ,
ISG20, CDH1, IGFBP4, TJP2, TP53I3, ESRP1, PSMD10, SLC27A2, CKS2, GALNT3, ANPEP, NPR3, SLC39A8, IGF1, SPINT2, F2RL1, CXCL10, ACE2, CYCS, DMTF1, HOOK2, SAMD9, FEZ2, TMEM176B, IL33R,
LXN, TAX1BP3, PHACTR2, CST1, RAD23B, STX3, RIGI, GATAD2A, S100A8, ZNF165, IGFBP6, ALDOB, PCK1, DENND1B, SLC17A3, TPBG, DDX10, IPO13, GALNT12, GALNT6, TIMP3, TLK2, BDH2, PTBP2, MEIS1,
PLOD2, TOX, SPRR3, CALB1, DNAJC6, GAS6, MALL, ALDH1A1, KLF10, SCNN1A, RNPS1, WARS1, DLST, XK, RFK, DKK1, KLK6, CNTN1, SUPV3L1, MYB, STC2, CA9, CHAC1, SLC22A5, SKAP2,
AK4, PPM1D, BASP1, TMEM176A, MBOAT7, UBE2L6, E2F2, KCNJ15, PDGFD, CDS1, EHF, FMO1, CORO1C, ASAP2, H2BC12, FBXL5, STX7, DNAJB9, TNFSF4, BAZ2B, LIPG, G0S2, ACOT13, FGFBP1, PTGER4,
HSD11B2, ADIRF, IGF2BP3, CPVL, CLDN3, SLC25A46, LYN, FABP4, NMRK1, PLS1, GSTA1, TUBB6, ICA1, PRSS8, TSC22D2, PELI2, ENPP2, RSAD2, CAMK2N1, POLR2D, ATP6V1D, VNN1, PLXNC1, B3GNT2, DAAM1,
IFIT3, CLTB, TXNL1, CXCL13, EHHADH, LTBP1, GADD45B, GRB7, ARHGAP17, CST3, PRKAR2B, MED13, RGS13, GLIPR1, DERL2, GALNT14, RBM7, DOP1A, ADH5, IFIT1, SERPINE2, RHOBTB1, FOXA2, REXO2, REG3A,
REG1A, IDO1, PHLDA2, S100A9, MIR22HG, KCNK5, SYT1, PSMB9, CRIPT, COMP, GCH1, UBR5, HNRNPA0, ABHD5, ZNF271P, CCDC59, IFRD1, CDH3, PLSCR1, TNNT1, GBA3, VEGFC, ZCCHC8, LRP2, HK2,
CYB561, TRIM22, SMURF2, PRL, CLIC5, NSDHL, PLEK2, ATG13, FKBP10, SLC38A1, ATG4A, H2BC9, S100A7, PDZK1, CASP1, PLSCR4, RHOBTB3, NHERF1, AFTPH, RPA3, LPXN, GCNT1, KANK1, ZNF12, SLC35A3,
CORO1A, SMAD4, FAM107A, CHORDC1, EAPP, REG1B, PIR, HIGD1A, MUC2, ST18, EPHB2, TDRD7, PKIG, VIL1, PDCD10, GCA, CAPRIN1, PLAU, RC3H2, CRYBG3, MAPKAPK5, RABGAP1, IER5

Decreased expression (250):
DNAJA3, CCL20, AQP3, TGFBI, CALML5, SCGB2A2, BCHE, EIF5A, P4HB, PDE4B, CSGALNACT1, TFPI2, FABP7, CYP1B1, PIP, CXCL5, APOD, IGFBP2, NUSAP1, MMP7, HOPX, PON3, CRIP1, TNC, CNPY3,
SERHL2, TMEM255A, HELLS, ENAH, TMSB15A, CXCL6, SEPTIN10, BAMBI, INPP5A, DLX2, CKAP4, LRRFIP1, TLE1, OLFM1, CCNF, NCAM1, SOX11, ID2, DEFB1, NETO2, CCND2, ARNT2, SYNM, DCLK1, PXDN,
BPHL, TGFBR3, ENC1, LIMCH1, DEGS1, XIC, TMEM45A, LUM, ORC1, APMAP, PSCA, PSD3, EEF1A2, SELENOW, RGS1, EGR3, RAB13, NID1, PLIN2, ZMIZ1, SCGB1D2, YBX3, EIF4G1, DSC1, CYP4B1,
PDLIM3, WWTR1, FGG, FLRT3, KRT1, TARP, C4BPA, NR4A2, LITAF, GOLM1, DHCR24, PBXIP1, TIAM1, APOBEC3B, FGFR1, RTN2, ITGAV, RORA, TNIK, UCP2, CD99, ZEB1, TTC3, ATXN1, PIK3R1,
KRT2, ST6GAL1, GNLY, CP, HMG20B, SELL, RPN2, ABCC5, COL9A3, PPP1R3C, BID, MIA, PIN1, GPX4, IL27RA, HEY1, CASP10, NPM3, ALOX5, TUBB2B, DHFR, GAS1, PTPRZ1, ADGRE5, FOXO1,
PIEZO1, HP, QPCT, TPD52, PON2, NLGN4X, ADAMTS3, WNT5A, TES, SCRG1, PMEPA1, NIBAN1, TNFRSF10B, EEF1D, IKBKE, SLC25A1, CYB5A, NME4, NBEA, ARHGAP29, CEP15, ARG1, EFNA1, GPR183, LPP,
PBX3, PEG3, IKZF1, NVL, SLAMF7, MEOX2, FAM110B, MAPK1, CRYM, CDC45, GAS2, TRPM4, ITIH3, LGALS3, IL2RB, NCAN, ACSBG1, SARAF, LORICRIN, GOLGA8A, AKAP8, SH3BGRL3, CAPN2, SPRED2, CMPK1,
DNM1L, LGR5, A2M, SDF4, CNN3, RXRA, ANXA11, PRRX1, OBSL1, CAST, COL3A1, TK1, CXCL14, CENPM, RUNX3, XCL1, UBE3C, CTSG, PDGFRA, SPR, GGA1, NDUFS1, MLLT11, PCDH17, CHRNA1,
GCAT, PLEKHA1, FCGR2B, PACSIN2, IFNGR2, PRF1, CXADR, CHI3L1, PLA2G7, LSM5, CBS, TSPAN9, PIMREG, FSD1, PI4KA, HBB, PKIA, CACNA1D, CYTL1, TAC1, HIC2, NEFM, RAB20, ERGIC2, PAPSS2,
GRIA2, DHDDS, CLDN1, DES, C2orf72, COL5A2, ALOX15B, ROBO1, RNASE3, CHIT1, NDUFA6, INPP4A, SNX10, ARFGAP3, NRN1, DDX21, NUP85, TCF7, RND3, GLO1, CSNK1E, TLE5, SNAP25, TRIO, IFNAR2
